Organism: Homo sapiens
Source: Harmonizome dataset Carcinogenome Chemical Perturbation Carcinogenicity Signatures
Set type: small molecule perturbation
Association: gene-small molecule perturbation associations by differential expression of gene following small molecule perturbation
Measurement: gene expression by L1000 assay

Increased expression (25):
RELB, DYRK3, IDE, GARRE1, GFOD1, PKN1, COMP, GRB10, ALG8, LYN, DMTF1, AAMDC, ABCB6, CCL2, RSF1, SLC35A1, SMCO4, ZXDC, TRPM4, EMSY, APOE, DNAJC15, PIR, BAX, STAMBP

Decreased expression (24):
STUB1, LAP3, KIF20A, CLPX, BID, XPNPEP1, EIF5, CREB1, RHOT2, TOMM34, RHOH, VDAC1, QTMAN, SKAP1, FPGS, HLA-DRB3, MRPL30, UBE2NL, ANKZF1, P2RX5, ACAA1, ITGA2, CDC42SE1, BTG1

Gene list: CRCGN016_MCF10A.WT.HP_24H:H24
2,2-bis(bromomethyl)-1,3-pro?panediol, technical grade 11.34 um perturbation at 24 h in MCF10A.WT.HP (Carcinogenome)
